# 14d DOX

Organism: Rattus norvegicus
Source: Enrichr library TG GATES 2020
Set type: genes differentially expressed in rat or human cells and tissues after a compound
Resource: https://toxico.nibiohn.go.jp/english/

Genes (340):
Abcg1, Abcg2, Acat2, Acsm3, Actn1, Acvr1, Adam8, Adamts1, Adgre1, Adh7, Aen, Agpat3, Aif1, Akr1c1, Alas2, Alox15, Anxa3, Ap1s2, Apbb1ip, Apol7a, Apol9a, Arhgap6, Arhgdib, Arhgef26, Arl4a,
Arrb2, Arrdc3, Atosa, Atxn7l1, Axl, BCL2A1A, Bmpr2, Bpgm, Bst2, C11h21orf91, C1qa, C1qb, C1qc, Ca2, Camk2d, Capg, Cav2, Cavin3, Ccl5, Ccl6, Ccng1, Cd163, Cd38, Cd48, Cd53,
Cd5l, Cd68, Cd74, Cdc42ep3, Cdc42ep4, Cdh17, Cdkn1a, Cebpb, Cfd, Cited2, Clec4a1, Clec4a2, Clec4a3, Clec4f, Clec9a, Cndp1, Col1a2, Coro1a, Cotl1, Cpt1a, Crip1, Csf1r, Csnk2a1, Ctla2a, Ctps1,
Ctse, Ctss, Cxxc1, Cyba, Cybb, Cyp2j4, Cyp7a1, Ddah1, Ddx21, Ddx60, Dixdc1, Dpysl2, Lbp, Eif2ak2, Eif4ebp3, Elovl6, Emp1, Enc1, Epha3, Evi2b, Fabp4, Fasn, Fbxl17l1, Fcer1g, Fcgr1a,
Fcgr3a, Fcmr, Fcna, Fgl2, Fkbp5, Folr2, Foxh1, Foxo3, Fxyd2, Fyb1, Gask1b, Gbp2, Gdf15, Gls, Glyatl2, Gmps, Got1, Gpam, Gpcpd1, Gpr146, Gsta3, Gzma, Hacl1, Hamp, Hbb-b1,
Herpud1, Hopx, Hsph1, Hykk, Id1, Idi1, Ier5, Ifi27l2a, Ifi44, Ifit3, Ifitm1, Ifrd1, Igf2bp3, Igfbp1, Igfbp2, Igg-2a, IGHM, Igll2, Igtp, Il1b, Il6r, Il6st, Il7r, Inhbe, Insig1,
Ip6k2, Ipp, Iqgap1, Irf1, Irf2bp2, Irf7, Irf9, IRGM1, Isg15, Itgal, Itgb2, Jam2, Jam3, Jchain, Kbtbd2, Klf3, Klf9, Laptm5, Lcp1, Lgals1, Lgals3, Lgals3bp, Lgals9, Lgalsl, Lgmn,
Lilra5, Limd2, LOC100366216, LOC100910973, LOC100911030, LOC102546992, LOC102553917, LOC102555400, Lpin1, Lpxn, Lrp6, Lsp1, Lurap1l, Ly6e, Ly86, Mab21l3, Mafb, Mest, MFAP1B, Mfsd2a, Mgmt, Mlh1, Mpzl2, Ms4a6a, Msmo1,
E2f2, Mx1, Mx2, Mylip, Napsa, Ndufaf4, Nfkbia, Nfkbiz, Nhej1, Nim1k, Nmi, Nolc1, Nr0b2, Nsmce3, Nudt4, Oas1a, Otub2, P2ry2, Parp12, Parp9, Pcdh18, Pde4b, Pdgfc, Per1, Per2,
Pggt1b, Pilra, Pkdcc, Pla2g4a, Pld4, Plscr1, Pltp, Pmp22, Ppih, Ppt1, Pptc7, Prcp, Prkcb, Proser2, Psat1, Psmb8, Psmb9, Ptgis, Ptgs1, Ptpn18, Ptprb, Ptprc, Pxdn, Pycard, Rab32,
Rac2, Rapgef5, Rasgef1b, Rcan2, Rchy1, Retreg1, Rgs10, Rgs16, Rgs5, Rin2, Riox1, Rnd3, Rnf125, Rnf145, Rsad2, RT1-Ba, RT1-CE5, RT1-Da, RT1-Db1, Rt1-ec2, RT1-S3, Rtn4rl2, Sash1, Scly, Sds,
Serpina7, Sesn2, Sh3bgrl3, Sh3bp5, Siglecf, Slc13a4, Slc15a3, Slc25a36, Slc25a51l1, Slc27a5, Slc34a2, Slc38a2, Slc44a4, Slc4a4, Slc7a7, Slc8a1, Slco1a6, Slfn2, Slfn3, Slfn5, Smad7, Snrpb2, Sox4, Spring1, St3gal1,
Stac3, Stat1, Sulf2, Tap1, Tbx3, Tcf7, Tek, Tent5a, Tent5c, Tfec, Tfrc, Thrsp, Tle1, Tmem163, Tob2, Tom1l2, Tp53inp1, Trak1, Trib3, TRIM30E-PS1, TRIM34B, Trim5, Tsc22d1, Tsc22d2, Tsc22d3,
Tspan13, Tyrobp, Ube2l6, Ube2o, Ucp2, Unc93b1, Usp18, Usp2, Wipf1, Xiap, Zfp189, Zfp212, Zfp354a, Zfp618, Zfp704
